Organism: Homo sapiens
Source: Harmonizome dataset CMAP Signatures of Differentially Expressed Genes for Small Molecules
Set type: small molecule perturbation
Association: gene-small molecule associations by differential expression of gene following small molecule perturbation
Measurement: gene expression by microarray

Increased expression (99):
- ANKRA2 (ankyrin repeat family A member 2)
- DEPTOR (DEP domain containing MTOR interacting protein)
- ZFTRAF1 (zinc finger TRAF-type and ring finger containing 1)
- RTN2 (reticulon 2)
- FZD2 (frizzled class receptor 2)
- SLC12A5 (solute carrier family 12 member 5)
- PBXIP1 (PBX homeobox interacting protein 1)
- BTG1 (BTG anti-proliferation factor 1)
- TRIM66 (tripartite motif containing 66)
- HBP1 (HMG-box transcription factor 1)
- SPSB3 (splA/ryanodine receptor domain and SOCS box containing 3)
- H2BC10 (H2B clustered histone 10)
- GK3 (glycerol kinase 3)
- BNIP3L (BCL2 interacting protein 3 like)
- DVL2 (dishevelled segment polarity protein 2)
- EPB41L5 (erythrocyte membrane protein band 4.1 like 5)
- CARF (calcium responsive transcription factor)
- TBC1D2B (TBC1 domain family member 2B)
- PDE4DIP (phosphodiesterase 4D interacting protein)
- CIRSR (corepressor of RBPJ and splicing regulator)
- AMPD1 (adenosine monophosphate deaminase 1)
- VAMP5 (vesicle associated membrane protein 5)
- CCDC28A (coiled-coil domain containing 28A)
- TXNIP (thioredoxin interacting protein)
- GLS (glutaminase)
- NBR1 (NBR1 autophagy cargo receptor)
- ADARB1 (adenosine deaminase RNA specific B1)
- H4C8 (H4 clustered histone 8)
- RPL35A (ribosomal protein L35a)
- C14orf93 (chromosome 14 open reading frame 93)
- SLC25A21 (solute carrier family 25 member 21)
- COQ8A (coenzyme Q8A)
- H2AC6 (H2A clustered histone 6)
- C1QTNF3 (C1q and TNF related 3)
- MXD4 (MAX dimerization protein 4)
- BCL6 (BCL6 transcription repressor)
- COPZ2 (coat protein complex I subunit zeta 2)
- PSEN1 (presenilin 1)
- ZFP2 (ZFP2 zinc finger protein)
- SOS2 (SOS Ras/Rho guanine nucleotide exchange factor 2)
- H2AC8 (H2A clustered histone 8)
- CALCOCO1 (calcium binding and coiled-coil domain 1)
- MCL1 (MCL1 apoptosis regulator, BCL2 family member)
- DBP (D-box binding PAR bZIP transcription factor)
- ZNF286A (zinc finger protein 286A)
- ZNF23 (zinc finger protein 23)
- STAT2 (signal transducer and activator of transcription 2)
- PTPN12 (protein tyrosine phosphatase non-receptor type 12)
- RPS3A (ribosomal protein S3A)
- H2AC17 (H2A clustered histone 17)
- MAST2 (microtubule associated serine/threonine kinase 2)
- ZNF10 (zinc finger protein 10)
- KLHL24 (kelch like family member 24)
- TCAF1 (TRPM8 channel associated factor 1)
- PTPRA (protein tyrosine phosphatase receptor type A)
- PCM1 (pericentriolar material 1)
- RIN2 (Ras and Rab interactor 2)
- H2BC5 (H2B clustered histone 5)
- H2AC11 (H2A clustered histone 11)
- RPS6KA5 (ribosomal protein S6 kinase A5)
- MXD3 (MAX dimerization protein 3)
- CYP1A1 (cytochrome P450 family 1 subfamily A member 1)
- GRB7 (growth factor receptor bound protein 7)
- ZNF33B (zinc finger protein 33B)
- VAC14 (VAC14 component of PIKFYVE complex)
- ZNF606 (zinc finger protein 606)
- H3C2 (H3 clustered histone 2)
- CBX7 (chromobox 7)
- TCP11L1 (t-complex 11 like 1)
- ANKZF1 (ankyrin repeat and zinc finger peptidyl tRNA hydrolase 1)
- STK11 (serine/threonine kinase 11)
- ZER1 (zyg-11 related cell cycle regulator)
- H2BC8 (H2B clustered histone 8)
- PTCH1 (patched 1)
- LGALS8 (galectin 8)
- PCNX1 (pecanex 1)
- PNRC1 (proline rich nuclear receptor coactivator 1)
- H2BC6 (H2B clustered histone 6)
- AKAP9 (A-kinase anchoring protein 9)
- IRS2 (insulin receptor substrate 2)
- CCDC186 (coiled-coil domain containing 186)
- STON1 (stonin 1)
- KIAA0319L (KIAA0319 like)
- APOLD1 (apolipoprotein L domain containing 1)
- H2BC21 (H2B clustered histone 21)
- RALGDS (ral guanine nucleotide dissociation stimulator)
- ZFP36L2 (ZFP36 like 2 zinc finger CCCH-type)
- NDRG1 (N-myc downstream regulated 1)
- H2BC17 (H2B clustered histone 17)
- ALOX15 (arachidonate 15-lipoxygenase)
- H2AC18 (H2A clustered histone 18)
- H2BC4 (H2B clustered histone 4)
- ZNF446 (zinc finger protein 446)
- SGSM2 (small G protein signaling modulator 2)
- SUGP1 (SURP and G-patch domain containing 1)
- SPPL2B (signal peptide peptidase like 2B)
- CCNG2 (cyclin G2)
- H3C10 (H3 clustered histone 10)
- H2BC9 (H2B clustered histone 9)

Decreased expression (97):
ABCC4 ADORA2B AEN ATG4A BCL11B C2CD2 CA2 CCDC86 CCNE1 CENPB CEP72 CHAC1 CISH CLDN9 COA7 CORO1A CUTC DENND4B DFFB DLEU2 DUSP5 DUSP8 EFHD1 EFHD2 EGR3
EHD3 ELOVL4 ERCC4 FABP5 FAM30A FHOD1 FJX1 FOSL1 FUT1 GIT1 GJA1 GNA12 GRWD1 HELLS HPS5 HSPA2 INAVA INPP5A KCNN4 KLHL27 LMNB2 MAP7D1 MCM10 MED22 MICALL1
MIR22HG MMACHC MYBBP1A MYO19 NACC2 NCS1 NDRG4 OLFML3 P2RY2 P2RY6 PACSIN3 PAK1IP1 PAQR4 PHLDA2 PIP5K1C PJA1 POLE2 PPP4R3B PPRC1 RAPGEFL1 RGS19 RPP25 RRP9 SCAMP5 SCO2
SFMBT1 SGK1 SLC25A32 SLC27A6 SLC29A1 SLC39A14 SLC46A3 SNHG3 SPAG1 SULT2B1 SUSD4 SYCP2 THEM6 THOP1 TUBA4A TYW2 UAP1L1 UNC119 UTP20 ZBED1 ZCCHC8 ZXDC

Set: LY-294002-1007
